# GSE158834 12 V 8 PALMITIC ACID HUMAN

Organism: Homo sapiens
Source: Enrichr library RummaGEO DrugPerturbations 2025
Set type: genes differentially expressed after treatment with a drug or compound
Resource: https://rummageo.com/

Up-regulated or higher (1543):
HBP1, MPP7, ABHD3, WAC, PLP2, NIPA1, PTPN12, RALGPS2, ITPR3, CIRSR, LYN, CDKN2AIP, DCAF16, GTF2A2, IARS1, CCNJ, TFPT, AGO2, NOMO2, DDIT3, SPRTN, RBBP8, TADA3, ZNF25, VGLL4,
PSAT1, PTTG1IP, CCDC93, HDHD2, TRMT10A, CNN3, LSM8, GMCL1, NRBF2, TBP, PDK4, ZFAND6, SEC11A, LRRC61, BAG2, UTP18, GGNBP2, RFC3, ARCN1, SKA3, SPAG1, SH3YL1, LYRM1, MSH2, ASPH,
RB1, STX4, QTMAN, PPM1A, EPCAM, PRADC1, CALCOCO2, NEDD4L, ZNF850, BRD7, MMP24, SCAPER, SH3GLB1, RTTN, STAT5B, NKX2-5, CCDC127, PAICS, DLG1, PRELID3B, VAMP7, NFE2L1, GOLGA7, LTO1, ZNG1B,
WDR48, ACOX1, SNX6, FAF2, ACAD11, NDUFAB1, UBXN8, MON1B, CREB5, EXOC6, FERRY3, NCOA4, CTDSP2, QRSL1, TBX18, HMGA1, BRCC3, CLTC, THAP5, APBB1, RIC8B, SOCS4, ARIH1, ZNF274, HERC5,
ARSK, TOB1, RPRD1A, TADA1, UPF3B, STAT3, RAD54B, IFFO2, METTL9, RAB18, SNAP25, ZMYM5, YME1L1, PPP1R12B, HINT3, RRAS2, AP3S1, SLC6A9, DXO, KLF16, PIGP, NCAPD3, PCYOX1, ZNF700, RSL1D1,
RNF103, NSUN6, DDX59, BCL11B, ATXN1L, PAXIP1, CRLF3, NDST4, FBXL17, MSH6, SRSF4, BNIP3, KLHDC10, BRD10, ALCAM, PMEPA1, COMMD8, DCUN1D5, GTPBP10, C10orf88, NUDT5, SPIRE1, FAHD1, ZFAND5, METTL14,
GALNT15, ZNF85, PLEKHG2, RPL17-C18orf32, APAF1, MAP1LC3A, GPATCH8, PLS3, YES1, NUP42, RAP1GAP, PHACTR4, IFNGR1, FAM53C, SIM1, SLBP, UCHL3, EIF2S2, PPP1R9B, SIAH2, RPL39, UPF3A, ZNF28, RAB6A, DPYSL4,
EIF2A, INTS13, FAM219A, NOCT, ZCCHC2, JAZF1, ATP6V1H, ACBD5, PHF8, UIMC1, SLC35G2, ELOVL4, CNOT10, PCDHB16, HSPA14, ANKRD12, MISP, GNA13, RBBP6, TRPC1, ACSL1, GNPAT, NR4A1, NPRL3, COASY,
RIPK2, SELENOK, SENP5, CCNG2, MCFD2, PRPF40A, URI1, DAXX, PIK3C3, RAB39A, COX18, HAUS1, KDM7A, MTFR1L, GRID1, ARL5A, ZDHHC5, TFE3, EIF1, YIPF5, TMED4, AKNA, PRKACB, COG5, BEX2,
WASHC2C, SYT12, ZFAND3, KLF9, AKIRIN2, CGGBP1, PCDH9, HSD17B7, EBAG9, PRIM2, RTN4, KBTBD4, KDM6B, CCT8, YPEL3, PPP2R2C, XPA, PPP1R15B, ANKRD27, RC3H2, CEP43, DROSHA, HIVEP2, LMBRD1, NRG3,
VMA21, LONP1, SOCS5, DESI2, SCG3, RB1CC1, PAIP2, HPS3, PTGES3, ZBTB34, C9orf85, SLC39A10, SGO2, FKBP2, DAND5, GCA, SARM1, SKA1, ARL15, AZIN1, RALGAPA2, UHRF2, FBXO17, CDK7, LSM12,
ALG13, SLC39A6, PHF20L1, RPF2, RGL2, EYA3, DYRK1A, VPS35, TATDN1, RSL24D1, CADPS2, SRPK2, SLC45A2, PPP4R3B, SLC39A8, INO80, PLSCR1, NOL9, FAM241B, WDR45, ALDH1L2, PCDHA10, PPM1B, TTC17, NRN1,
PRMT3, SLC25A46, PHAX, DNAJC3, ZNF726, SLC41A3, RMND5A, PPIL4, ORMDL1, TP53RK, THUMPD2, CHPF, ARB2A, GPR155, MARK4, ARFGAP3, MAPK8IP2, PYROXD1, IDH3A, ATG4D, STXBP4, DIAPH3, CRYBA4, MFAP3, FBXO30,
CEP55, RHOQ, TMEM43, GPBP1, SCGB1D1, AKT3, ACVR2B, CLTRN, TOMM70, KGD4, GAS2L1, CCDC120, ID4, KAT7, FBXO9, ZNF740, CPEB2, ERN1, SWAP70, BKGD, DNAJC27, ZBTB7B, MAP3K21, SIMC1, BMPR1A,
AP5B1, PPP2R3C, EIF2S3B, FBXO38, STARD3NL, SPTY2D1, FAAP24, RAB11FIP5, PPP2R3A, YOD1, SNAP23, EFNB2, FKBP14, EMILIN2, OPTN, OTUD1, SLC3A2, RAB33B, KBTBD2, HIVEP1, VHL, GDPD1, SHLD2, MRPL47, ZNG1E,
ZNF611, HEY2, TBC1D12, ZFP91, NUB1, PRDM5, CUL4B, SLC7A1, ABHD18, MCM4, MERTK, ZDBF2, TCAIM, ZNF461, DGKD, TEAD3, KIF1B, OSER1, FAM8A1, STARD4, PLXDC1, SLF2, PGGT1B, TCEAL6, SHOX2,
DIAPH1, CNTLN, CHMP4C, NBPF11, GOLGA7B, ZNF367, ANO6, SLC7A11, EBF3, CCNC, GALNT3, GOLGB1, HERPUD1, SLC45A3, EAF1, CCDC92B, SMIM11, ARID3A, RTKN, ZNF165, CLIC4, SFT2D1, MAP1LC3B, THAP9, TMEM97,
AKIRIN1, SLC25A42, MACO1, CEP95, SRP19, KPNB1, CHN1, GOLM2, UBE3A, CUL3, VEZF1, MAPRE1, CUL5, TRIM38, JMJD6, RBM47, WIPI1, MANF, MSMO1, ARHGAP35, ADSS2, DUSP12, EID2, MTAP, CEP57,
MTRF1L, JPH3, GALR2, LYSMD2, ZNF8, BPNT1, FBXO45, ODR4, STXBP5L, ADAM9, DENR, ZNF333, JOSD2, EFR3A, GRPEL2, CCSAP, NFXL1, SEMA4D, RECQL4, CCDC136, GOLGA8H, HACD2, SMAD4, CHEK2, PPM1D,
AFF4, NDUFB5, ACER3, BRSK1, COX11, ZNF431, CASP3, ATXN2L, CDR2, UNC50, ZBED4, LTAP1, PCBP3, ZNF236, ESRRA, BROX, SLC35F5, OCEL1, SMARCA5, PHF21A, VLDLR, KIF16B, MAPRE3, VPS26C, RAB11FIP2,
EPB41L5, TP53INP1, ASAP2, PNPLA6, ELL3, ILRUN, ZNF713, LMAN1, SMARCAD1, TXNDC9, RAD51, ATAD1, GDF9, CCDC91, TNPO1, ZBTB2, LARP4B, MALT1, MTFR1, IRS2, SAMTOR, SOD2, UXT, ARMH3, KCTD15,
YPEL2, MUSK, SMAD2, ESYT2, ATOSA, USP28, RMI1, ZNF83, MIDN, ATG3, ZNF441, RARS2, RNF139, GRK4, RALGPS1, SGTB, LOC102724023, CAMSAP1, ZNF543, ENOPH1, PPP1R15A, SMAD5, TXNL4B, GRSF1, METTL6,
AHCTF1, HSF1, ANKRD11, FAM168B, ZNF557, CARS1, PSMD12, TRAM1, ATG12, ROCK1, PARP14, AK3, HEY1, PRG2, ZNF43, CSGALNACT2, RABL3, APLF, WASHC2A, HOOK2, TM9SF3, SPPL2A, GDNF, GPR108, SAYSD1,
PHF14, SPNS1, C5orf15, SUPT3H, HERC3, RCAN2, RNF14, CLEC17A, DPEP2, FDX1, FBXO5, TSC1, NFKBIL1, SUMO1, ITGB1, PRR14, XPO4, IRX5, SGCE, STIM1, TMEM39A, OSBP, HDAC2, ARHGEF7, RNF103-CHMP3,
NSRP1, MXI1, COPB1, CBFA2T2, RBAK-RBAKDN, ADO, MOB1A, GLRX3, FZD6, LMO4, NCBP1, TFPI, PPID, HAT1, MEX3C, ZNF93, ADAM17, CCNG1, EIF3H, EEF1E1, RECQL, SUCLA2, UPF2, HBS1L, DONSON,
SLC66A1, LZIC, CD9, CABP1, TMEM120A, MTMR4, SAMD1, WDSUB1, DVL1, NKIRAS1, ZNF157, MINAR1, MATCAP2, SYN1, NAT8, MLLT10, STC2, HELLS, PRRG2, TCP1, PCMTD1, PATL1, JUND, ORC3, CEP20,
UTP4, NFKB2, PTP4A1, GABARAPL1, NT5C3A, CTIF, WASF3, RPS14, NDFIP2, ADGRV1, HPRT1, TDP2, GDI2, SLC39A7, CNOT8, ARL3, NPPC, MORF4L2, ENTR1, TDRD3, LRRC42, NBR1, TIMMDC1, ZBTB7A, TCEAL1,
TCF7, CDS2, SEC62, CRNKL1, CLPX, SMIM29, CLEC2D, CEBPZ, SCAMP5, MPST, RABGAP1, PAXBP1, OSTN, GJB7, PELO, LAMTOR3, STAG2, PDP2, CENPN, SLC38A1, TCP11L2, BRD3, MPC1, BTLA, RNF13,
OAT, TMEM62, CEP44, EFCAB7, HEXB, DFFB, N4BP1, OVGP1, MTDH, EIF1B, WDR26, SCML1, SUPV3L1, SLC2A1, CLEC16A, TMEM38B, SLU7, SLC36A4, DZIP3, LZTS1, PPP2CA, ZNF433, CFDP1, SIRT6, HEBP2,
FBLL1, CDC50A, KYAT3, CLSTN2, ZIK1, TOPORS, SLC41A1, SLC9C1, MORC3, IL6ST, TLK2, OLA1, ACOX3, ETFDH, FAM89A, PCGF6, CHORDC1, GLS2, DLX2, OCIAD1, BICRAL, CNOT1, DEMA1, SNX4, DSC3,
HSF2, SNAP29, NKX6-1, SGO1, BCLAF3, PGAP4, ZBTB11, ZNF813, UBE2R2, ZFAND4, UBE2G2, TMBIM1, TSTD2, IGHMBP2, IFIH1, ARHGEF17, ATG5, POLR2B, LACC1, PTK2, TATDN2, KLHL3, IFIT5, MOB1B, MMS22L,
TIPE1, RGMB, ATP6V1G1, BTG3, BAG3, ARL2BP, ID2, ELOF1, FSD1L, TMEM68, MPP3, FBXO41, STAMBP, MTO1, TENT4A, BTG1, ADNP, SIRT1, ZNF800, SLC4A7, CEBPB, CA8, RWDD2A, SOX4, PSMG1,
SRFBP1, RNF8, NHLRC1, B4GALNT4, MSL1, NCBP2, KPNA4, CEP15, RNF149, RASGRF2, TMEM209, NKAPD1, SMIM15, ZNF668, RIOK1, BMAL1, ZNF507, NARS1, RNF38, AMN1, CEP89, MAPK9, ZNF510, EXOC6B, GOLGA8B,
UGGT2, UGP2, GOPC, ANKRD50, EN2, RMC1, MEMO1, RAP2A, MELK, ITGB1BP1, MTRF1, OSBPL11, FAM20B, WDR43, SAMD4B, VBP1, CEP97, GUF1, TBC1D5, OXR1, TOR1B, FAM221A, TRMT6, SMC3, RCAN1,
CELF1, BTN2A1, SCYL3, TBKBP1, COPS2, TFRC, TMEM170A, NCOA6, ZNG1A, DEK, SLC9D1, GLO1, PSIP1, SDCBP, SPAG9, CDKL2, LRIG3, EID1, CHGA, FAM184A, EIF3J, GPR75-ASB3, DARS1, FBXO27, FBRS,
TSC22D4, ORC6, DRAP1, SMC5, ZFP36L2, RFESD, MSL2, PWWP2A, RBM7, RNASEH2A, UBE2J1, PPP1R2, TCAF1, MAP1B, ZNF136, KCNH2, ZNF430, GFPT1, SNRNP48, MED10, DEDD2, RAPGEF6, QPCT, CCDC59, RRP1B,
DCPH1, ETF1, PARD3, RIMOC1, CDKAL1, USP37, PARD6B, ARG2, NOLC1, POLG2, CHD1, CTNNAL1, VPS4B, PABPC1, PIBF1, DCP1A, MAPK8IP1, AKT1S1, IFNAR1, GHITM, GRAMD1A, IPMK, PHF3, RAB14, EIF2AK2,
SLC25A38, ISCA1, RRM2, SACM1L, ZNF655, ARID4B, GPRIN1, CCZ1B, MRS2, CACNA1B, SERINC1, SPAST, KDM4B, CENPU, CLCN2, SRXN1, GOLGA4, S100PBP, HSD17B12, NOL10, PSPH, RFC4, LRP11, JMJD1C, SYP,
SESN2, SLC17A5, SFMBT1, HERC4, MTSS2, ARMCX3, GDAP2, SKA2, GGPS1, ZSCAN29, IDI1, TPM4, PBRM1, DHRS2, UBR4, AP3M1, RADX, SUGP2, NUCB2, CSNK2A2, MED30, CISD2, CHIC2, PNRC1, STK24,
ARF4, SMARCA1, CREM, SYNJ1, STK4, IGF2R, GKAP1, F2RL1, CALU, SVBP, NAA16, ZRANB3, MMADHC, CHMP5, UBALD1, EGR1, PHF21B, BLOC1S3, AK9, RRN3, SEPHS1, ZNF91, USO1, PLEKHA3, TMEM18,
TIPARP, PHF13, MAOA, TMEM198, DCAF12, CDC5L, LGALS12, TAF1A, TBC1D3L, SDC4, TRIM25, SEC63, FNTA, SLC19A2, PDCD4, SMNDC1, DUT, LRP12, AKTIP, BORCS7, WASL, POLA1, RAB5A, SIAH1, ELF4,
KIFAP3, XIAP, DUSP11, BRIP1, RELL2, TAX1BP1, CDH2, BBS12, CCDC9, DNAJB11, CDT1, SENP2, UBE2D2, RAD23A, NSDHL, TCOF1, HDGFL3, GNL1, SORT1, GCH1, PDZD8, PPIL3, ACTR3, THAP6, TNFRSF8,
HAUS6, RGS9BP, IRF2BP2, WNT2, ZNF335, ZBTB14, DBR1, ZKSCAN2, C4orf46, ISL2, PLA2G12A, VTA1, SCN3B, RPS6KB1, GBA1, SERP1, PVR, MAP3K14, STMN1, TAB2, DEPP1, MAFG, MPHOSPH8, TLE1, RNMT,
TMEM126B, AVPI1, CHKA, HDAC5, OSGIN2, KIF5C, WWTR1, EDEM1, ZNF671, C4orf33, MAP2K1, STX10, TARS1, TP53BP2, MED22, ALMS1, ADNP2, PLEKHH3, HACD3, THAP1, OXTR, NPEPPS, PLS1, MTHFD1L, CMC1,
OR2A42, NANP, SEC24A, MMUT, RASSF1, CCDC174, GINM1, MSANTD4, SAP30L, SRC, MMP1, DUSP16, FLVCR1, CDKN2D, MFGE8, MAP6, RNF169, KATNA1, DCK, BRSK2, EMSY, KLF6, CENPH, SLK, NDRG3,
TSPEAR, SALL3, STAU2, TRIM11, CNRIP1, MCUR1, FBXO42, TRPC3, ATP6V1C1, SCYL2, CKAP5, ABI1, MAD2L1, MTHFR, CEP112, UBA2, USP25, PICALM, VEGFA, OTUD7B, UBE2A, MED12, CDYL, ZNF736, WHAMM,
NIPAL2, TUBGCP4, BTN2A2, FHOD1, APPL1, NR4A2, IFNLR1, ASNS, CDC25A, HTRA2, SEPTIN2, PRPF38B, ZNF267, ZNF121, S1PR2, MFF, RIMS2, FBXO34, DPY19L3, PGRMC1, DIS3, CLDND1, FAM76B, ZNF100, RAB24,
RHEB, GLUL, ZNF627, PPP6C, GCC1, CYTH2, LYSMD1, ACD, CYB5R4, HBA1, ZDHHC9, SDE2, TMCO1, NUP155, USP32, RAB4A, PHF7, MRPS10, NFIL3, DYM, MASTL, PRR36, SECISBP2, SERAC1, PARP9,
ZMPSTE24, C8orf88, DIAPH2, CENPQ, CCNB1IP1, FOXM1, EDA, DDX56, UBIAD1, KCMF1, DDX50, CHMP2B, LTN1, GAPVD1, FILIP1, TRIB3, ATP6V1A, CRIPT, AGO3, UBE2V2, NCAPG, SELENOS, CTBP2, TOPBP1, DENND4A,
TANK, ZCCHC7, RSU1, PMS2, ADAMTS1, ZBTB21, RTN2, CHAC1, ARL6IP6, TWIST1, MAT2B, C2orf76, LRP10, AP3B2, SLC38A2, MEX3D, RAB39B, INPP5F, DNAJB9, GPANK1, TTLL11, EMC4, QNG1, RRAGC, UTP23,
ZBTB40, CAMLG, MARVELD3, EIF1AD, FAM13B, HOMER2, TRMT2B, ERCC6L2, TRIM4, GNAL, SYTL5, PCDHB11, AMOTL2, CREBRF, PDCD7, MYO1D, CIP2A, ASDURF, KCTD13, INSR, PDXDC1, ATP6V0C, PTPN9, RFWD3, ZNF595,
SBNO1, NSD2, SMURF2, RNF6, KCTD16, ZNF706, DENND2A, LAMP2, NSMCE2, EIF5A2, GPD2, ZBTB43, B3GNT2, EIF3E, PNPLA8, TBC1D9, SHLD1, ZBTB10, VSIG2, TOM1L1, PPL, FIP1L1, METTL4, FZD5, JADE1,
RUNDC3A, ARHGEF37, SC5D, IPO5, USP47, IER3, SBDS, XBP1, THAP3, RIOK3, IFRD1, TCEAL9, ALG9, RHOBTB3, TUFT1, CD24, IGBP1, TMED7-TICAM2, NECTIN3, ATF3, PELI1, BUD31, ZNF189, UBTD2, ESCO1,
ABCB1, COL12A1, HDAC6, ZNF143, RND3, ZWILCH, NCOA7, CHAF1B, CAB39, STK17B, GPC6, CANX, TAF5, RAD18, DHX40, FOXI3, GARS1, TWSG1, DZIP1, NDUFS1, SDCBP2, TBK1, H2AC25, TBL2, KLHL24,
GMPS, USP36, ALAS1, HAUS2, SRF, CAB39L, RPL9, PLIN4, BAIAP2L1, EDIL3, SLC1A4, ATP6V0A2, TMEM70, PIPOX, TM9SF2, STK35, SDHAF1, TIAL1, OCLN, EPM2AIP1, ELOVL5, SPINT1, GNPNAT1, ELOC, PARPBP,
ACYP2, MRPL34, ATAD2, DDX46, TPT1, ZNF331, RRM2B, ATG4A, SLC39A9, YPEL5, FSTL4, NTAN1, KIF3A, CDV3, GOLPH3, DTNA, VPS26A, BZW1, GK, NPC1, ZNF701, TTC21B, ZNF254, NDUFAF2, SWT1,
WDR76, ZNF888, MBD5, ZNF518B, ZC3H8, ZXDC, PJA2, HSDL2, EIF5, INTS14, ZNF558, KDM5B, PPP1CB, CELSR3, EIF2AK1, USP3, TMED2, PSMC3IP, NSMCE3, C5orf22, TCF7L1, MIMS1, SP4, TOMM20, IQCB1,
TRMO, RELB, SYF2, RPP30, TNKS2, CNST, ALDH18A1, PPA1, AIDA, NR1D2, FAM91A1, SCD5, BAG1, GAREM2, SLC25A33, RPP14, POPDC1, MSX1, PPP3CA, TMEM79, ETS2, HECA, HSD17B6, CD55, CATSPERE,
SLC1A5, DCAF13, MYEF2, DDX10, KDM3A, PARD3B, GART, HYLS1, HMGN4, TRIM23, GAN, DCLK2, MICU2, PMAIP1, ARRDC4, BCL10, SAP30, PLRG1, CEBPG, HSBP1, ABHD17B, USF3, PHC1, HDIP1, UGDH,
SOWAHC, GPT2, ANKRD10, UBAP1, C9orf152, UBFD1, FBXW5, C19orf12, RBM18, BRD2, ARL5B, CDH10, SANBR, ZFP36, RLF, POLR1D, NAE1, TAF4B, LRCH2, MTHFD2, WASF2, USP42, NPAT, ABHD17C, CAMK2N2,
PPP1R26, RAP1GDS1, GJD3, BASP1, CLCN6, CCDC47, COPG1, STAU1, DENND6A, AFTPH, LEMD2, CASK, MBTD1, MCRIP1, NAMPT, GTF2H1, ITM2B, UTP11, TES, UBE2Q1, NIFK, HAPSTR1, CHMP1B, RNF44, COA6,
DUSP8, CCSER2, WEE1, AK1, UFC1, SENP7, APPBP2, SEH1L, DERL1, CTNNBIP1, ZNF493, ZNF516, TXNL1, AP3B1, LCA5, SPART, ZSWIM8, SSR3

Down-regulated or lower (1530):
AAAS, AARS1, AARS2, AARSD1, ABCA3, ABCB7, ABCB8, ABCB9, ABCC5, ABCD4, ABHD14B, ABHD2, ABR, ABRAXAS2, ACACA, ACAD8, ACADS, ACADVL, ACIN1, ACOD1, ACOT2, ACP2, ACP6, ACSF3, ACTN1,
ACTR10, ACTR6, ADAM19, ADAMTS15, ADAMTS17, ADAMTS5, ADAR, ADAT2, ADCK1, ADCY6, ADD3, ADGRA3, ADGRG2, ADGRL2, ADI1, ADORA2B, AFF2, AGAP9, AGBL5, AGK, AGO1, AGPAT3, AGRN, AHNAK2, AIMP1,
AK1, AKAP12, AKAP5, AKR1B10, ALDH16A1, ALDH3A2, ALDH5A1, ALDH6A1, ALDH7A1, ALDH9A1, ALG10B, ALG6, ALKBH8, ALX1, ALX4, AMBRA1, AMMECR1, AMOT, ANAPC16, ANAPC5, ANAPC7, ANK2, ANKFY1, ANKLE2, ANKRD40,
ANKRD46, ANKRD52, ANKRD63, ANO4, ANO8, ANXA6, AOPEP, AP1S3, AP3S2, APH1B, APOBEC3C, ARAP1, AREG, AREL1, ARF3, ARHGAP1, ARHGAP28, ARHGAP44, ARHGEF1, ARHGEF39, ARHGEF6, ARID1A, ARL6IP4, ARMCX2, ARPIN-AP3S2,
ARSG, ASAH1, ASB13, ASF1A, ASIC1, ASRGL1, ATF5, ATL3, ATP13A2, ATP2B4, ATP5MC1, ATP6V1B2, ATP8B1, ATP9A, ATPAF1, ATPAF2, ATXN10, AUP1, B3GAT2, B4GALNT1, B4GALNT3, B4GALT2, B4GALT7, B9D1, BACC1,
BACE1, BACE2, BAHCC1, BAZ2A, BBS1, BCAT2, BCKDK, BCL9, BCOR, BCR, BCS1L, BDH2, BICD2, BID, BIN3, BIRC5, BLCAP, BLMH, BMAL2, BMP1, BMP2, BMP4, BMS1, BNIP1, BOLA3,
BORCS5, BORCS8, BRD3OS, BRI3BP, BRPF3, BTBD6, BTG2, BTN3A1, BTNL9, BUB1B, BZW2, C12orf43, C12orf76, C17orf75, C1orf115, C1orf159, C21orf58, C22orf23, C2CD5, CA12, CABIN1, CALCB, CALD1, CALM1, CALM2,
CAMK2G, CAMKK2, CAMTA2, CAPN2, CARS2, CATSPER2, CBX1, CBX6, CCAR2, CCDC22, CCDC25, CCDC3, CCDC34, CCDC57, CCDC85C, CCDC88C, CCDC90B, CCKBR, CCND1, CCT7, CD99, CDC42, CDC42BPB, CDCA2, CDCA3,
CDCA7, CDH11, CDH15, CDH19, CDH24, CDHR1, CDK10, CDK5RAP3, CDKN2C, CDPF1, CELSR1, CELSR2, CEMIP2, CENPF, CENPM, CENPS-CORT, CEP164, CEP290, CERCAM, CERK, CES3, CFL2, CHD1L, CHD4, CHD8,
CHDH, CHMP6, CHODL, CHST2, CHST3, CHST8, CHTF18, CHURC1, CHURC1-FNTB, CINP, CIPC, CIRBP, CISD3, CLBA1, CLDN1, CLDN12, CLIP1, CLMP, CLN6, CLPB, CLTCL1, CLUH, CMTR1, CNIH3, CNNM1,
CNOT7, CNTN4, CNTNAP2, COA1, COA3, COG2, COG4, COL14A1, COL2A1, COL4A1, COL4A2, COL5A1, COL6A1, COL6A2, COLGALT2, COMMD2, COPS7A, COPS7B, COQ10A, COQ3, COQ5, COQ8A, CORO6, COX16, COX20,
CPAP, CPM, CPNE2, CPNE7, CPSF4, CPT2, CPVL, CR2, CRCP, CREBL2, CRK, CRTAP, CRYZ, CSDE1, CSPG5, CSRNP2, CSRP1, CTC1, CTDSP1, CTNNB1, CTNS, CTPS1, CTSO, CTXN1, CUEDC1,
CUL1, CUL7, CUL9, CXCL12, CYB561, CYB5D2, CYB5R1, CYB5R5, CYFIP1, CYP26A1, CYP2J2, CYP2R1, CYP4V2, CYRIA, CZIB, DAAM1, DAB2, DAPK1, DARS2, DBF4B, DBN1, DCAF5, DCAF8, DCP1B, DCTN6,
DDN, DDR2, DDX1, DDX23, DDX24, DDX5, DDX51, DDX54, DEAF1, DEF8, DENND11, DENND4B, DERL3, DESI2, DGCR6L, DGCR8, DGKZ, DGLUCY, DHDDS, DHRS11, DHRS4, DHRS4L2, DHX33, DIS3L, DLST,
DMAC1, DMAP1, DMTN, DNAJB2, DNAJC10, DNAJC16, DNAJC18, DNAJC6, DNAL1, DNASE1L1, DNMT3B, DOCK1, DOCK5, DPF1, DPF3, DPH1, DPH5, DPH6, DPYSL2, DRG2, DSTYK, DTD1, DUS1L, DUSP12, DUSP3,
DUSP9, DYNLL1, EBF2, EDARADD, EEF1AKMT2, EEF2K, EEFSEC, EFEMP1, EFHD1, EFNB1, EFNB3, EFTUD2, EGFR, EHD3, EI24, EIF2B3, EIF4A2, EIF4EBP2, EIF4ENIF1, EIF4G2, EIF4G3, ELAC1, ELAC2, ELP3, EMC1,
EMC10, EML1, EML4, ENC1, ENDOD1, ENGASE, ENOSF1, ENPEP, ENPP2, ENSA, ENTPD1, ENTPD4, ENTPD5, ENTREP3, EP400, EPB41L2, EPHX1, EPHX2, EPN2, EPS8, ERAL1, ERBB2, ERCC1, ERG28, ERI1,
ERLIN2, ERMAP, ESPL1, ETFBKMT, EWSR1, EXO5, EXT1, EXTL3, F8A1, FAAP100, FADS2, FAHD2A, FAM120A, FAM120B, FAM167A, FAM168A, FAM217B, FAM229B, FAM234A, FAM234B, FAM53B, FAM78A, FAM86B1, FAN1, FANCD2,
FANCG, FARSB, FASTK, FASTKD1, FASTKD2, FBF1, FBLN5, FBN2, FBRSL1, FBXL7, FBXO10, FBXW7, FBXW8, FCSK, FECH, FERMT1, FGF13, FGFBP1, FGFR1, FGFR3, FHIP2B, FITM2, FJX1, FKBP10, FKBP11,
FKBP9, FKTN, FLOT1, FLRT2, FLT3, FMNL3, FN1, FNBP1L, FNDC10, FOXRED2, FRS3, FSTL1, FTSJ1, FUS, FXYD6-FXYD2, FYCO1, G3BP1, G3BP2, GALNT14, GALNT17, GALNT2, GALP, GAMT, GAS6, GCAT,
GCN1, GEMIN4, GEMIN5, GEMIN6, GFRA1, GGA3, GGACT, GGCX, GGT7, GHR, GJA3, GJB2, GLB1L2, GLDC, GLI2, GLMP, GLS2, GLTP, GNB3, GNG7, GNPTAB, GOLM1, GORASP1, GPAA1, GPATCH4,
GPC1, GPC4, GPCPD1, GPN1, GPR101, GPRASP2, GPX3, GRAMD2B, GRAMD4, GRM8, GSTCD, GSTP1, GSTZ1, GTF2H4, GTF2I, GTF3C3, GTPBP3, GTSE1, H1-10, H2AZ2, H4C15, HADHB, HAGHL, HAUS5, HDAC8,
HDDC3, HDHD5, HEATR5A, HEMK1, HFM1, HGSNAT, HIBADH, HIF1AN, HIPK2, HIRA, HIRIP3, HLF, HMG20A, HMG20B, HMGA2, HMGCL, HMGN2, HMGN5, HMGXB4, HNRNPA1, HNRNPDL, HNRNPK, HNRNPU, HOXA10, HOXA13,
HOXA5, HOXA6, HOXA9, HOXB13, HOXB5, HOXB6, HOXC11, HOXC12, HOXC4, HOXC6, HOXD13, HPS4, HPS6, HSD17B4, HSD17B8, HSPA1A, HSPA1B, HSPA8, HSPB1, HSPD1, HTATSF1, HYI, ICOSLG, IFI16, IFI27L1,
IFRD2, IFT172, IFT38, IFT46, IFT54, IFT56, IFTAP, IGDCC3, IGFBP5, IGFBPL1, IGSF9B, IKZF4, ILK, INA, INCENP, INO80C, INTS5, IPO4, IPO8, IPO9, IQGAP2, IRS4, ITGA4, ITGA6, ITGA8,
ITPRIPL2, IVD, IVNS1ABP, JADE3, JAK1, JCAD, JMJD7-PLA2G4B, JRK, JTB, KANSL1, KAT14, KAT2A, KBTBD6, KBTBD7, KCNC4, KCNK2, KCTD12, KCTD17, KCTD20, KDM8, KIAA0586, KIAA1671, KIF3C, KLC1, KLF11,
KLHDC2, KLHDC9, KNTC1, KRI1, KRTAP11-1, KRTCAP2, L3MBTL2, LACTB, LAMA4, LAMA5, LAMB1, LAMC1, LAMC3, LAMTOR5, LANCL2, LAPTM4B, LARP1, LARS2, LAYN, LDLRAP1, LENG8, LGI2, LGMN, LHFPL2, LHPP,
LIMCH1, LIMK2, LIN7A, LIPE, LIX1L, LLGL1, LLPH, LMNB1, LONP2, LPAR3, LRIG1, LRP8, LRR1, LRRTM4, LSM14B, LTA4H, LTB4R, LTBP3, LUC7L, LY6E, LZTR1, MACF1, MACROD1, MACROH2A1, MAGED1,
MAN2C1, MAP2K6, MAP3K4, MAP3K6, MAP4K2, MAP4K4, MAPK12, MAPK15, MAPK1IP1L, MARS1, MARVELD1, MAST2, MAT2A, MATN2, MATR3, MAVS, MBLAC2, MBOAT1, MBTPS2, MDH1, MED16, MED20, MED23, MED29, MEGF8,
MEN1, METAP1, METAP1D, METAP2, METTL1, METTL13, METTL8, MEX3A, MFHAS1, MGAT4B, MGST1, MICAL2, MICALL1, MICU1, MIMS2, MINK1, MIPEP, MKKS, MKRN2, MKS1, MLEC, MLLT6, MLXIP, MMACHC, MMP14,
MMP15, MMP16, MNAT1, MNMIP1, MOB3A, MORC2, MOV10, MOXD1, MPDU1, MPLKIP, MPRIP, MRC2, MRI1, MRNIP, MRPL1, MRPL16, MRPL19, MRPL35, MRPL39, MRPL40, MRPL46, MRPL48, MRPL54, MRPL58, MRPL9,
MRPS11, MRPS16, MRPS25, MRPS26, MRPS31, MRPS33, MSH5, MSRB3, MT1X, MT2A, MTA1, MTARC1, MTCL2, MTG1, MTMR1, MTUS1, MUTYH, MXRA7, MYCBP, MYD88, MYH10, MYO10, MYO1E, MYO5A, MYOM2,
MZF1, NAAA, NACC1, NAGA, NALCN, NANOS1, NAT14, NAV1, NBAS, NBEAL2, NCAM1, NCAPD2, NCBP3, NCDN, NCEH1, NCLN, NCOR1, NDC1, NDRG1, NDRG2, NDUFA12, NDUFA5, NDUFAF1, NDUFB3, NDUFC2,
NDUFS2, NECAP2, NEFL, NEFM, NEIL1, NEK2, NEK3, NEK4, NEK7, NEMF, NEU3, NEURL4, NFE2L3, NFYA, NHERF2, NHLRC2, NID2, NIN, NIPAL3, NIPSNAP1, NKAP, NKIRAS2, NLN, NLRP4, NME3,
NMT1, NOL12, NOL6, NOTCH1, NOTCH2, NOTCH2NLB, NPL, NPTXR, NR1H3, NR2C1, NRP2, NRXN3, NSA2, NSMCE4A, NSUN4, NTN1, NUCKS1, NUDT3, NUP205, NUP210, NVL, NXN, NXPH4, NYNRIN, OBSCN,
OCRL, ODAD2, OGFOD3, OMA1, OPHN1, ORAI2, OSBPL5, OSBPL7, OSGEP, OTUB2, OXCT1, P3H3, P3H4, PABPC4, PACS1, PAFAH1B1, PALD1, PAPLN, PAQR5, PARP1, PARP12, PARP2, PARVA, PARVB, PAX9,
PBK, PBLD, PBX2, PCBD2, PCCB, PCDH17, PCDH7, PCDHGA11, PCDHGC3, PCM1, PCNX4, PCOLCE2, PCSK6, PCYOX1L, PEG10, PELP1, PEMT, PES1, PET117, PEX10, PEX11B, PEX13, PEX14, PEX26, PEX3,
PFAS, PFKFB2, PFKL, PFN2, PGAP3, PGBD1, PGGHG, PGM1, PGM2, PHKB, PHLDA1, PHLDB1, PI4KA, PI4KB, PIAS3, PIEZO1, PIGO, PIGQ, PIGU, PIGW, PIK3C2B, PIKFYVE, PIMREG, PIR, PITPNA,
PITPNM2, PITRM1, PLA2G3, PLAGL1, PLAGL2, PLAT, PLBD2, PLCG2, PLCH1, PLD4, PLEC, PLEKHB2, PLEKHG3, PLEKHG4, PLEKHM3, PLPP3, PLSCR3, PLXNB2, PNMA2, PNPO, POC1B, PODXL, PODXL2, POFUT1, POGK,
POGLUT1, POGLUT3, POLD2, POLE2, POLK, POLR1A, POLR2A, POLR3B, POLR3D, POLR3G, POMT2, PON2, PPFIBP1, PPIL2, PPIP5K1, PPM1F, PPM1H, PPM1J, PPP1R10, PPP1R12C, PPP1R14C, PPP1R18, PPP6R1, PPP6R2, PPRC1,
PPT1, PRAME, PRCC, PRIM1, PRKAB2, PRKD2, PRMT5, PRMT6, PRMT7, PROSER3, PRPF31, PRPF8, PRPSAP1, PRPSAP2, PRR13, PRRT3, PRRX1, PRSS23, PSKH1, PSMB6, PSMD3, PSMD5, PSPC1, PSRC1, PSTPIP2,
PTBP1, PTCHD1, PTGER2, PTGES2, PTGFRN, PTGR3, PTK7, PTMS, PTPN18, PTPRM, PTPRZ1, PUS1, PWWP3A, PXDN, PXMP2, PYCR3, PYGL, QDPR, R3HCC1, RAB15, RAB29, RAB31, RABEP1, RABL2A, RABL2B,
RAD52, RAD54L2, RAI2, RAMP2, RANGAP1, RAP1GAP2, RAPGEFL1, RASL10B, RASSF3, RBBP9, RBFOX2, RBL1, RBM10, RBM12, RBM14-RBM4, RBM25, RBM28, RBM45, RBM5, RBM8A, RBMS2, RCBTB2, RCOR1, RDH11, REEP2,
REEP5, REP15, RERG, REX1BD, RFTN1, RGS3, RIMKLB, RIN3, RINT1, RIOK2, RIOX2, RIPK1, RNASE12, RNASEH2A, RNASEH2C, RND2, RNF135, RNF157, RNF187, RNF215, RNF31, RNF34, RPAIN, RPH3AL, RPL22L1,
RPS27L, RPS6KA4, RPS6KL1, RPTOR, RRP15, RSAD1, RSRC1, RTL10, RTL5, RTN1, RUNX1T1, RUSF1, RWDD2B, RXYLT1, SAAL1, SACK1H, SALL2, SAMD11, SAMD15, SAR1B, SARAF, SCARA3, SCARB1, SCARF2, SCN9A,
SCO1, SCRIB, SDC3, SDK2, SEL1L3, SELENBP1, SELENOF, SELENOH, SELENOP, SELENOW, SEMA4F, SEMA6A, SENP3, SENP8, SEPTIN8, SERPINA2, SERPINH1, SESN1, SETD1B, SETD9, SETMAR, SF1, SF3B3, SFPQ, SFRP1,
SFT2D2, SGCD, SGSM2, SGSM3, SH2D4A, SH3BGRL2, SH3BP5, SH3D19, SH3PXD2A, SH3PXD2B, SHISA2, SHMT1, SHPK, SIDT2, SLC12A7, SLC16A9, SLC25A23, SLC25A37, SLC25A48, SLC27A4, SLC29A1, SLC29A3, SLC2A11, SLC33A2, SLC35A1,
SLC35B2, SLC35B4, SLC35D2, SLC35F3, SLC37A3, SLC37A4, SLC43A2, SLC47A1, SLC4A11, SLC5A6, SLC6A4, SLC6A8, SLC7A8, SLC9A1, SLPI, SMARCB1, SMARCC2, SMARCD1, SMARCE1, SMC1A, SMG8, SMIM30, SMIM8, SMUG1, SMYD4,
SNAPIN, SNRNP35, SNRPA, SNUPN, SNX1, SNX17, SNX18, SNX19, SORBS2, SORBS3, SORD, SORL1, SOX11, SOX7, SP8, SPAG5, SPATA20, SPECC1, SPON1, SPOUT1, SPPL2B, SPRING1, SPRYD4, SPTBN2, SPTLC2,
SRD5A3, SREBF1, SRP68, SRSF2, SRSF3, SRSF5, SRSF6, SRSF8, SSBP3, SSBP4, SSRP1, ST20-MTHFS, ST3GAL2, ST6GALNAC1, STAMBPL1, STAT2, STEAP3, STK10, STK25, STK33, STMN3, STOML1, STRADA, STRIP2, STX16,
STX8, SUCLG1, SUCLG2, SULF2, SULT1A1, SULT4A1, SUMF2, SUOX, SUPT16H, SUSD5, SV2A, SYCP2, SYDE1, SYMPK, SYNDIG1, SYNJ2BP, TACC2, TACO1, TAF9B, TAFAZZIN, TAMM41, TARBP2, TARS2, TBC1D13, TBC1D2B,
TBC1D9B, TBCCD1, TCEA2, TCHP, TCTA, TCTN2, TCTN3, TDP1, TEAD4, TECPR2, TEDC2, TELO2, TEN1, TENM3, TENM4, TEP1, TERT, TEX2, TEX261, TFAP4, THBD, THEM6, THG1L, THNSL1, THOC2,
THOC7, THRAP3, THTPA, TIGD2, TIMELESS, TIMM21, TIMM22, TIMM9, TIMP2, TIMP3, TJP2, TK2, TKFC, TLCD1, TLCD3A, TLE3, TM7SF2, TM7SF3, TMBIM4, TMCO6, TMED8, TMEM109, TMEM120B, TMEM132A, TMEM150C,
TMEM163, TMEM164, TMEM167A, TMEM168, TMEM177, TMEM184B, TMEM214, TMEM231, TMEM242, TMEM254, TMEM41A, TMEM98, TMOD2, TMSB4X, TMT1B, TMTC4, TMUB1, TNFRSF10B, TNFRSF11A, TNFRSF19, TNFRSF21, TNRC18, TOM1L2, TOMM5, TONSL,
TOP3B, TOR2A, TOX3, TP53, TP53I3, TPD52L2, TPM3, TRABD, TRABD2B, TRAM2, TRAPPC14, TRIAP1, TRIB1, TRIM14, TRIM28, TRIM41, TRIM44, TRIM45, TRIOBP, TRIP11, TRMT10B, TROAP, TRPM4, TRPV1, TRUB2,
TSC22D3, TSEN2, TSFM, TSPAN18, TSPO, TSR1, TSTD1, TTC12, TTC19, TTC27, TTC28, TTC31, TTC4, TTC5, TTL, TTLL4, TTYH2, TUBGCP3, TUT1, TXLNA, TXNRD2, TYMS, TYW3, UBASH3B, UBE2D4,
UBE2Z, UBQLN4, UBTF, UCKL1, UHRF1, ULBP3, ULK2, ULK3, UNC119, UNC13A, UNC13B, UNC5B, UNC5C, UNC5D, UNK, UQCC3, USB1, USP13, USP25, USP40, USP46, USP48, USP9X, UXT, VAMP1,
VAMP2, VANGL1, VANGL2, VARS1, VARS2, VASH1, VASH2, VCAN, VKORC1, VPS25, VPS36, VPS51, VPS52, VPS53, VPS72, VRK1, VTI1B, VWA8, WARS1, WDR11, WDR19, WDR36, WDR59, WDR7, WDR70,
WDR75, WDR90, WDR91, WNT5A, WRAP53, WSCD1, XK, XPO7, XPR1, XTBD1, YLPM1, YWHAE, ZBED1, ZBED5, ZBTB39, ZBTB45, ZBTB8B, ZC3H7B, ZCCHC12, ZDHHC2, ZDHHC23, ZER1, ZFHX2, ZFP62, ZFTA,
ZFYVE21, ZGPAT, ZKSCAN3, ZKSCAN4, ZMIZ2, ZMYM1, ZMYM3, ZNF141, ZNF169, ZNF18, ZNF211, ZNF212, ZNF22, ZNF225, ZNF229, ZNF232, ZNF233, ZNF239, ZNF30, ZNF32, ZNF33A, ZNF354C, ZNF358, ZNF395, ZNF445,
ZNF462, ZNF473, ZNF485, ZNF503, ZNF512B, ZNF521, ZNF544, ZNF551, ZNF569, ZNF580, ZNF587B, ZNF589, ZNF596, ZNF599, ZNF605, ZNF606, ZNF618, ZNF619, ZNF629, ZNF664, ZNF70, ZNF74, ZNF772, ZNF783, ZNF839,
ZNHIT6, ZRSR2, ZSCAN25, ZSWIM5, ZWINT

Study: GSE158834
